Adenine_LS 180
Homo sapiens, Harmonizome dataset Tahoe Therapeutics Tahoe 100M Perturbation Atlas

Adenine perturbation in LS 180 cell line (Tahoe Therapeutics)

Set type: drug perturbation
Association: gene-drug perturbation associations by differential expression of gene following drug perturbation
Measurement: gene expression by RNA-seq

Increased expression (100):
GAPDH, FAT1, CEMIP, KRT8, SPTBN1, LDHA, HSPA5, HSP90B1, LMO7, KRT18, EREG, ANXA2, ASPH, H1-0, HSPA8, EEF1A1, NDRG1, KLF5, MACF1, PLEC, ONECUT3, EEF2, MYH9, P4HB, PRELID2,
CALR, SPTAN1, FTL, POTEF, CLTC, CEMIP2, DSPP, ACTG1, PLAUR, YWHAE, GFPT1, TGFBR2, ARL6IP1, SLC2A1, PKM, TANC1, ENO1, EIF1, UBC, RAB1A, CD164, PDZD8, CAB39, ERO1A, APP,
PGK1, MYO5B, LAMB3, ITGB1, OGA, CDH17, ITGA2, FAM13A, GLCE, TPM3, GRB10, MPRIP, SKP1, AHNAK, MBNL2, CYP3A5, ASAP2, VDR, JAG1, NEBL, SNRNP200, UBR4, SAMD4A, SEL1L, POLR2A,
ITPRID2, TBC1D22A, ARL15, PRSS3, BNIP3L, TMSB4X, KDM3A, B4GALT5, MUC13, TUBB4B, TM9SF2, HOOK2, TMEM45B, SPAG9, HDLBP, ARFGEF2, EPS8, AXIN2, EIF4A2, ARFGEF3, DYNC1H1, UBE2E1, ZFAND3, SPRED2, TPM4

Decreased expression (100):
- TMSB10 (thymosin beta 10)
- NPSR1 (neuropeptide S receptor 1)
- RPS6 (ribosomal protein S6)
- MUC6 (mucin 6, oligomeric mucus/gel-forming (gene/pseudogene))
- PTMA (prothymosin alpha)
- GPHN (gephyrin)
- MUC5AC (mucin 5AC, oligomeric mucus/gel-forming)
- LOC102724023 (glutamine amidotransferase class 1 domain containing 3B)
- RPS19 (ribosomal protein S19)
- HSP90AA1 (heat shock protein 90 alpha family class A member 1)
- RPLP1 (ribosomal protein lateral stalk subunit P1)
- RPL34 (ribosomal protein L34)
- HSPD1 (heat shock protein family D (Hsp60) member 1)
- SOX4 (SRY-box transcription factor 4)
- TFF3 (trefoil factor 3)
- SCD (stearoyl-CoA desaturase)
- MUC5B (mucin 5B, oligomeric mucus/gel-forming)
- CD55 (CD55 molecule (Cromer blood group))
- RPS21 (ribosomal protein S21)
- HMGA1 (high mobility group AT-hook 1)
- LUC7L3 (LUC7 like 3 pre-mRNA splicing factor)
- RPLP2 (ribosomal protein lateral stalk subunit P2)
- CD46 (CD46 molecule)
- ITPR2 (inositol 1,4,5-trisphosphate receptor type 2)
- PABPC1 (poly(A) binding protein cytoplasmic 1)
- RPL36 (ribosomal protein L36)
- BCAT1 (branched chain amino acid transaminase 1)
- RPL35A (ribosomal protein L35a)
- RPL23 (ribosomal protein L23)
- RPL17-C18orf32 (RPL17-C18orf32 readthrough)
- RPL5 (ribosomal protein L5)
- ALCAM (activated leukocyte cell adhesion molecule)
- RPL18 (ribosomal protein L18)
- CALB1 (calbindin 1)
- PFN1 (profilin 1)
- RPL8 (ribosomal protein L8)
- S100A6 (S100 calcium binding protein A6)
- PIGR (polymeric immunoglobulin receptor)
- CBX3 (chromobox 3)
- LGALS3 (galectin 3)
- PDE4D (phosphodiesterase 4D)
- HSP90AB1 (heat shock protein 90 alpha family class B member 1)
- MECOM (MDS1 and EVI1 complex locus)
- ANTXR2 (ANTXR cell adhesion molecule 2)
- RPS8 (ribosomal protein S8)
- RPL37A (ribosomal protein L37a)
- INSIG1 (insulin induced gene 1)
- RPS14 (ribosomal protein S14)
- RBM25 (RNA binding motif protein 25)
- EIF5B (eukaryotic translation initiation factor 5B)
- RPL12 (ribosomal protein L12)
- SLCO1B3 (solute carrier organic anion transporter family member 1B3)
- RPL32 (ribosomal protein L32)
- PTPRK (protein tyrosine phosphatase receptor type K)
- TFF1 (trefoil factor 1)
- RPS25 (ribosomal protein S25)
- ATP1B1 (ATPase Na+/K+ transporting subunit beta 1)
- PPARG (peroxisome proliferator activated receptor gamma)
- LSAMP (limbic system associated membrane protein)
- ATRX (ATRX chromatin remodeler)
- PHLDA1 (pleckstrin homology like domain family A member 1)
- PTEN (phosphatase and tensin homolog)
- HNRNPU (heterogeneous nuclear ribonucleoprotein U)
- RPL27A (ribosomal protein L27a)
- SMARCC1 (SWI/SNF related BAF chromatin remodeling complex subunit C1)
- FHIT (fragile histidine triad diadenosine triphosphatase)
- ZFP36L2 (ZFP36 like 2 zinc finger CCCH-type)
- GREB1L (GREB1 like retinoic acid receptor coactivator)
- ASTN2 (astrotactin 2)
- RPL9 (ribosomal protein L9)
- TPT1 (tumor protein, translationally-controlled 1)
- RPS27A (ribosomal protein S27a)
- UBE2R2 (ubiquitin conjugating enzyme E2 R2)
- HMGB1 (high mobility group box 1)
- PITPNC1 (phosphatidylinositol transfer protein cytoplasmic 1)
- RNF217 (ring finger protein 217)
- GTF2A2 (general transcription factor IIA subunit 2)
- BPTF (bromodomain PHD finger transcription factor)
- S100A14 (S100 calcium binding protein A14)
- S100A9 (S100 calcium binding protein A9)
- PA2G4 (proliferation-associated 2G4)
- BCKDHB (branched chain keto acid dehydrogenase E1 subunit beta)
- RPS29 (ribosomal protein S29)
- LRBA (LPS responsive beige-like anchor protein)
- TPM1 (tropomyosin 1)
- ZCCHC7 (zinc finger CCHC-type containing 7)
- SCAF11 (SR-related CTD associated factor 11)
- RPS16 (ribosomal protein S16)
- PCBP2 (poly(rC) binding protein 2)
- VCL (vinculin)
- EEPD1 (endonuclease/exonuclease/phosphatase family domain containing 1)
- IMMP2L (inner mitochondrial membrane peptidase subunit 2)
- UBE2K (ubiquitin conjugating enzyme E2 K)
- RPL21 (ribosomal protein L21)
- SRSF11 (serine and arginine rich splicing factor 11)
- RPL26 (ribosomal protein L26)
- GTF2IRD1 (GTF2I repeat domain containing 1)
- RPL36A (ribosomal protein L36a)
- MGST1 (microsomal glutathione S-transferase 1)
- GMDS (GDP-mannose 4,6-dehydratase)
